# GSE217552 3 V 0 FISETIN HUMAN (part 2 of 2)

Organism: Homo sapiens
Source: Enrichr library RummaGEO DrugPerturbations 2025
Set type: genes differentially expressed after treatment with a drug or compound
Resource: https://rummageo.com/

Down-regulated or lower, continued:
BDH1, BDKRB2, BIRC5, BIRC6, BLACAT1, BNC1, BOP1, BORA, BPNT1, BRCA2, BRIX1, BTG3, BTN3A3, BUB1, BUB1B, BUB1B-PAK6, BUB3, BUD23, BYSL, BZW1, BZW2, C12orf75, C18orf54, C1QBP, C1QTNF6,
C2CD4C, C3orf80, CA12, CA2, CAB39, CACNB1, CALM1, CALM2, CALML3, CALR, CALU, CAMK2D, CAMSAP2, CANX, CAP1, CAPZA1, CARD6, CARS1, CARS2, CASP1, CASP14, CC2D2A, CCDC137, CCDC170, CCDC18,
CCDC187, CCDC43, CCDC59, CCDC8, CCDC86, CCNA2, CCNB1, CCNC, CCND1, CCND2, CCNI, CCT2, CCT3, CCT4, CCT5, CCT6A, CCT7, CCT8, CD274, CD320, CD86, CD93, CDC123, CDC20, CDC25A,
CDC25B, CDC37, CDC6, CDCA2, CDCA3, CDCA7, CDCA8, CDH17, CDHR1, CDK1, CDK18, CDK4, CDK6, CDKN2A, CEBPG, CEMIP, CENPA, CENPF, CENPI, CENPN, CEP120, CEP20, CEP55, CEPT1, CERS3,
CES2, CFAP251, CFAP73, CFH, CGREF1, CHAC1, CHCHD10, CHCHD2, CHCHD4, CHD1L, CHEK1, CHEK2, CHRNA6, CHRNB1, CHTF18, CIAO2A, CIAPIN1, CIART, CITED4, CKAP2L, CKAP4, CKAP5, CKMT1A, CKMT1B, CKS1B,
CLCA2, CLDN1, CLDN16, CLEC1A, CLEC1B, CLIC1, CLIC3, CLINT1, CLIP4, CLMB, CLMN, CLMP, CLSPN, CLTC, CLTCL1, CLUH, CNBP, CNDP2, CNIH1, CNOT2, CNOT6, CNOT9, CNTN1, CNTNAP4, COA4,
COA7, COASY, COBLL1, COG2, COG3, COL3A1, COL4A6, COL6A3, COL8A1, COLGALT1, COPA, COPB1, COPB2, COPG1, COPS2, COPZ1, COQ2, CORO1C, COTL1, COX15, COXFA4L2, CPSF2, CRABP2, CRCP, CRYBG1,
CRYBG2, CRYZ, CSDE1, CSE1L, CSNK1A1, CSNK2A2, CSNK2B, CSTA, CTPS1, CTSC, CTSV, CUL4A, CUL9, CUTA, CXCR1, CXorf38, CYB5B, CYB5R2, CYCS, CYP27B1, CYP2C18, CYP4B1, CYP51A1, DARS1, DARS2,
DAXX, DBI, DBNDD2, DCAF13, DCBLD1, DCLRE1B, DCTPP1, DCUN1D5, DCX, DDIAS, DDIT4, DDX1, DDX10, DDX18, DDX20, DDX24, DDX27, DDX39A, DDX39B, DDX3X, DDX46, DDX47, DDX56, DECR1, DEPDC7,
DESI2, DFFA, DHCR24, DHCR7, DHDDS, DHODH, DHRS1, DHX15, DIAPH3, DIS3, DKC1, DLAT, DLG1, DLGAP5, DNAJA3, DNAJA4, DNAJC10, DNAJC11, DNAJC5, DNASE1L1, DNMT1, DNTTIP2, DPEP2, DPH2, DPM1,
DSCAM, DSG1, DSG3, DST, DTL, DTYMK, DUS2, DUS3L, DUSP11, DUSP6, DUSP7, DYNC2H1, DYNLL1, DYRK3, E2F4, EARS2, EBNA1BP2, ECM1, ECM2, ECPAS, ECT2, EDEM3, EEF1AKMT4, EEF1B2, EFNB1,
EGLN3, EHBP1, EIF1AX, EIF2A, EIF2B1, EIF2B2, EIF2B3, EIF2S1, EIF2S2, EIF2S3, EIF3B, EIF3C, EIF3D, EIF3E, EIF3I, EIF3K, EIF3M, EIF4A1, EIF4A2, EIF4E, EIF4EBP1, EIF4G1, EIF5AL1, EIF5B, EIF6,
ELAC2, ELFN2, ELL2, ELL3, ELOVL1, ELOVL6, ELP3, EME1, EME2, EMG1, EML2, EML3, EMP3, ENAH, ENO1, ENTR1, EPGN, EPHA1, EPHA4, EPN3, EPOP, EPRS1, ERCC1, ERCC5, EREG,
ERG28, ERGIC2, ERI1, ERLIN1, ERRFI1, ESCO2, ESF1, ESPL1, ESRP1, ESRRG, ETF1, ETS2, EVI5, EWSR1, EXOSC10, EXOSC2, EXOSC4, EXOSC8, F3, FABP5, FADS2, FAM120A, FAM167A, FAM216A, FAM241A,
FAM76A, FAM89A, FAN1, FAR1, FAR2, FARSA, FARSB, FASN, FASTKD2, FASTKD4, FAT1, FAT2, FBN2, FBXL18, FBXO15, FBXO45, FDFT1, FDPS, FEN1, FER1L6, FERMT1, FERRY3, FGD1, FGF19, FGFBP1,
FGFR3, FILIP1L, FKBP14, FKBP1A, FKBP4, FLNB, FLOT2, FLRT2, FLRT3, FMNL3, FNDC3A, FOS, FOSL1, FOXE1, FRMD4B, FRRS1, FSCN1, FST, FTSJ1, FUOM, G0S2, GABRG3, GADD45GIP1, GALE, GALNT14,
GALNT3, GALNT5, GALP, GANC, GAPDH, GARS1, GART, GASK1B, GATAD2A, GATB, GBE1, GBP6, GCN1, GCNT2, GDF15, GDI2, GDPD2, GEMIN4, GEMIN5, GFM1, GFPT1, GFUS, GGCT, GGH, GINS1,
GJA1, GJA5, GJB2, GJB5, GJB6, GLO1, GLOD4, GLRX3, GLTP, GLUL, GNAI3, GNE, GNL2, GNL3, GNL3L, GNPDA1, GNPNAT1, GOLT1A, GPATCH4, GPCPD1, GPN1, GPR15LG, GPT2, GPX8, GRHL1,
GRHL3, GRPEL1, GRPEL2, GRSF1, GSAP, GSDMC, GSPT1, GSTCD, GSTM3, GSTO1, GTF2H1, GTF2H3, GTF3C2, GTF3C6, GTPBP4, GTSE1, GUF1, GYS1, HADH, HAPSTR1, HARS1, HAS3, HAX1, HBS1L, HDDC2,
HDGF, HEATR1, HERPUD1, HIF1A, HJURP, HMGB2, HMGCR, HMGCS1, HMMR, HNRNPA3, HNRNPAB, HNRNPC, HNRNPDL, HNRNPK, HOMER1, HOOK1, HOOK2, HOOK3, HOXB1, HOXD4, HPDL, HRNR, HSD17B10, HSD17B12, HSP90AB1,
HSP90B1, HSPA2, HSPA4, HSPA5, HSPA9, HSPBP1, HSPD1, HYCC1, HYI, HYOU1, IARS1, IBTK, ICAM5, ID1, IDH3B, IDH3G, IDI1, IFFO2, IFI16, IFNK, IFRD2, IGFBP2, IGFL1, IGFL3, IKZF2,
IL1A, IL1B, IL1RAP, IL1RN, IL20RB, IL24, IL33, IL36G, IL36RN, ILF2, IMMT, INCENP, INKA1, INO80C, INPP4B, INPP5D, INSIG1, INTS13, INTS6L, INTS7, IPO4, IPO5, IPO7, IQGAP3, IRAK1,
IREB2, IRS1, ISG20L2, ITGA5, ITGB1BP1, ITPA, ITPRID2, IVNS1ABP, JDP2, KARS1, KCNG1, KCNJ4, KCNJ5, KCNQ3, KCTD12, KCTD15, KCTD9, KDELR2, KDELR3, KDM1A, KIAA0586, KIF11, KIF14, KIF18B, KIF20A,
KIF20B, KIF21B, KIF22, KIF23, KIF26B, KIF2A, KIF2C, KIF4A, KIF5B, KIFC1, KLF5, KLK8, KLRG2, KNL1, KNOP1, KNSTRN, KNTC1, KPNA2, KPNB1, KRABD1, KREMEN2, KRT14, KRT15, KRT18, KRT31,
KRT34, KRT5, KRT6C, KRT7, KRT75, KRTAP2-3, L3HYPDH, LAD1, LAPTM4B, LAPTM5, LARGE2, LARS1, LAS1L, LCE2D, LDHA, LDHB, LDHD, LDLR, LEO1, LETM1, LGALS1, LGALS7B, LGALSL, LILRB5, LIPE,
LMBR1, LMNB1, LMNB2, LMO7, LOC102724560, LOC112694756, LONP1, LPAR6, LPCAT4, LPXN, LRFN4, LRIG3, LRP11, LRP8, LRPPRC, LRRC42, LRRC59, LRRC8A, LRRC8D, LRRIQ4, LSM4, LTB4R, LTB4R2, LTN1, LTV1,
LY6D, LYAR, LYPD6B, LYPLA1, M6PR, MACC1, MACROH2A1, MAD2L1, MAF, MAGT1, MAK16, MAL2, MALL, MANF, MAOA, MAP3K20, MAPK13, MAPKAPK3, MAPRE1, MARK3, MARS1, MARVELD2, MBD4, MBNL3, MBOAT2,
MCM10, MCM3, MCM5, MCRS1, MDFI, MDH2, MDN1, MED12, MED14, MELK, METAP2, METTL1, METTL8, MFN1, MFN2, MFSD2A, MGAM, MGLL, MGST1, MICAL2, MID1IP1, MKI67, MKKS, MKNK2, MLF2,
MLH1, MLH3, MLLT11, MLXIPL, MMAB, MMACHC, MMP1, MMP10, MMP17, MMS19, MNMIP1, MOB4, MOCOS, MORF4L2, MPHOSPH6, MPZL2, MREG, MROH6, MRPL12, MRPL16, MRPL17, MRPL24, MRPL3, MRPL35, MRPL39,
MRPL4, MRPL40, MRPL42, MRPL48, MRPS10, MRPS18B, MRPS25, MRPS27, MRPS30, MRPS35, MRPS5, MRTO4, MSMO1, MSN, MT4, MTAP, MTCH2, MTDH, MTFR1, MTHFD1, MTHFD1L, MTHFD2, MTHFD2L, MTMR2, MTMR4,
MTNAP1, MTPAP, MTREX, MTRR, MUC3B, MVD, MVK, MYBBP1A, MYBL2, MYC, MYCBP, MYL6B, MYL9, MYO16, MYO19, MYO1B, NAA15, NAA20, NAA25, NAA50, NAB1, NAGS, NALF2, NAMPT, NANS,
NARS1, NAT10, NAV1, NBPF8, NCAPG, NCAPG2, NCAPH, NCK1, NCKAP5, NCLN, NCOA7, NCR3LG1, NDC1, NDC80, NDRG1, NDUFA10, NDUFAF2, NDUFAF4, NDUFC2, NDUFS1, NECAP1, NEDD1, NEK2, NELFCD, NELL2,
NEMP2, NFATC2IP, NFE2L2, NHERF1, NHP2, NHSL1, NID1, NIFK, NIPSNAP3A, NLRP1, NLRP10, NMD3, NME1, NME2, NME4, NMU, NNMT, NOB1, NOC2L, NOC3L, NOL10, NOL6, NOL8, NOLC1, NOP10,
NOP14, NOP16, NOP2, NOP56, NOP58, NOP9, NPM1, NPM3, NPR2, NQO1, NR1D1, NRBF2, NRCAM, NRDC, NRG1, NRP1, NRP2, NRSN2, NSDHL, NSG1, NSUN2, NSUN4, NT5C, NT5DC2, NT5E,
NTMT1, NUCKS1, NUDCD1, NUDT15, NUDT3, NUDT5, NUF2, NUP133, NUP153, NUP155, NUP188, NUP205, NUP35, NUP37, NUP58, NUP85, NUP93, NUP98, NUPR1, NUS1, NUSAP1, NWD2, NXT2, NYNRIN, OAF,
OBSCN, OGFOD1, OPLAH, OR2T6, ORAI1, ORC5, OSBPL10, OSBPL6, OSTC, OTOP2, OVCH2, P2RY1, P3H2, PA2G4, PAAF1, PAICS, PAK1IP1, PALB2, PALMD, PAPOLA, PAPPA2, PAQR5, PARK7, PARPBP, PCBP4,
PCDHA11, PCDHB16, PCK2, PCSK1, PCSK9, PCYT1A, PDAP1, PDCD11, PDCD1LG2, PDCL3, PDIA3, PDIA4, PDIA6, PDPK1, PDPN, PDS5A, PEBP1, PEF1, PER3, PES1, PEX26, PEX3, PFDN2, PFKFB2, PFKM,
PFN1, PGAM4, PGAM5, PGF, PGK1, PGM1, PHB1, PHETA2, PHGDH, PHLDA1, PHLDA2, PIGA, PIK3C3, PINX1, PITPNB, PJA1, PKM, PKMYT1, PLA2G4A, PLA2G4E, PLAT, PLBD1, PLCD4, PLCH2, PLEK2,
PLEKHA7, PLEKHG5, PLEKHH2, PLIN4, PLK1, PLK2, PLK4, PLPP2, PLS3, PLTP, PM20D1, PNKD, PNLIPRP3, PNO1, PNPO, PNPT1, POGLUT3, POLD2, POLE3, POLH, POLK, POLR1A, POLR1B, POLR1F, POLR2B,
POLR3G, POLR3H, POMP, PORCN, POSTN, POU2F2, POU3F1, PPA1, PPARD, PPFIA3, PPIB, PPIE, PPIF, PPIH, PPIL1, PPM1F, PPME1, PPP1CC, PPP1R12B, PPP1R14A, PPP1R14B, PPP1R3C, PPP2R5E, PPP4R1, PPRC1,
PPY, PRC1, PRDX1, PRDX4, PRDX5, PRELID1, PRELID3B, PRKAR2A, PRMT1, PRMT3, PRMT5, PRMT8, PRNP, PROC, PROCR, PRODH, PRPF4, PRPF40A, PRPS1L1, PRPS2, PRR11, PRR9, PRRC2C, PRSS21, PRSS3,
PRXL2A, PSAT1, PSD4, PSMB2, PSMB3, PSMB7, PSMC3, PSMD11, PSMD12, PSMD13, PSMD2, PSMD5, PSMD7, PSMD8, PSME3, PSPC1, PSPH, PSTPIP1, PTBP1, PTCD3, PTGES3, PTGS2, PTHLH, PTK6, PTMA,
PTP4A3, PTPN11, PTPN13, PTPRE, PTPRZ1, PUM3, PUS7L, PWP1, PYCARD, PYCR1, PYDC1, PYGB, QPCTL, QPRT, QSOX2, QTRT2, RAB10, RAB11A, RAB14, RAB25, RAB29, RAB33B, RAB38, RAB3D, RAB3GAP1,
RAB5C, RAB6A, RABGGTA, RABL3, RAC2, RACGAP1, RAD23B, RAD50, RAD51AP1, RAET1E, RAET1G, RAET1L, RAI14, RALA, RAN, RANBP1, RANBP2, RAP1GDS1, RAPGEFL1, RARS1, RASGEF1A, RASSF1, RASSF9, RBBP8, RBBP9,
RBCK1, RBIS, RBM14-RBM4, RBM25, RBM3, RBM38, RBMS2, RBMX, RBMXL1, RCAN1, RCC2, RCN1, RDH11, RELL2, REXO2, REXO4, RFTN1, RFWD3, RGS2, RGS3, RHBDD1, RHOA, RIMS3, RIN1, RIN2,
RIOK1, RIOX2, RLIG1, RNASEH1, RNF125, RNF167, RNF4, RNPS1, ROBO4, RPF2, RPL22L1, RPL7L1, RPN1, RPN2, RPP40, RPS19BP1, RPS6KA2, RPS6KA4, RPSA, RRAD, RRM2, RRP12, RRP15, RRP1B, RRP9,
RSL1D1, RSL24D1, RSU1, RTKN2, RUVBL1, RUVBL2, RWDD2B, RWDD4, RXFP1, S100A14, S100A6, S100A9, S1PR5, SACK1A, SACK1B, SACK1C, SACK1D, SACK1F, SARS1, SART3, SC5D, SCARB1, SCD, SCFD1, SCFD2,
SCML1, SCN4B, SCO2, SDAD1, SEC13, SEC23B, SEC23IP, SEC24D, SEC61A1, SEC63, SEH1L, SELENOI, SEMA4A, SEMA4B, SENP3, SERBP1, SERINC2, SERPINB1, SERPINB13, SERPINB2, SERPINB3, SERPINB4, SERPINB5, SERPINB7, SERPINB8,
SERPINE2, SET, SF3B3, SF3B6, SGO1, SH2D2A, SH2D5, SH3BP1, SH3BP2, SH3D19, SH3KBP1, SH3TC1, SHCBP1, SHISAL1, SHMT1, SHMT2, SIGMAR1, SKA3, SLAMF7, SLC10A6, SLC15A4, SLC16A1, SLC16A7, SLC16A9, SLC19A1,
SLC1A4, SLC1A5, SLC20A1, SLC20A2, SLC25A13, SLC25A15, SLC25A2, SLC25A21, SLC25A22, SLC25A32, SLC25A5, SLC28A3, SLC29A1, SLC2A1, SLC2A3, SLC2A6, SLC2A9, SLC30A7, SLC30A9, SLC31A1, SLC33A1, SLC35A2, SLC35G2, SLC38A1, SLC38A2,
SLC38A4, SLC38A5, SLC39A10, SLC39A6, SLC3A2, SLC43A3, SLC4A7, SLC6A11, SLC6A15, SLC6A9, SLC75A1, SLC7A11, SLC7A5, SLTM, SLURP2, SMAGP, SMARCA1, SMARCB1, SMIM30, SMTN, SND1, SNRNP40, SNRPA, SNRPB, SNRPD2,
SNRPF, SNU13, SNUPN, SNX3, SNX5, SOAT1, SOAT2, SORD, SORL1, SOWAHC, SOX15, SPAG5, SPC25, SPINK1, SPINK5, SPINK6, SPOPL, SPRR1A, SPRR1B, SPRY2, SPRY4, SPTBN1, SPTLC3, SQLE, SRBD1,
SREBF1, SRFBP1, SRMS, SRP72, SRPK1, SRSF1, SRSF2, SRSF3, SRSF7, SSB, SSBP1, SSH1, SSH3, SSR1, SSR3, SSRP1, ST3GAL3, ST6GALNAC5, STAMBP, STARD4, STARD7, STC2, STEAP1, STEAP3, STIL,
STING1, STIP1, STK17A, STK17B, STMN1, STOM, STOML2, STT3A, STX12, STX6, STYXL1, SUCLG2, SUGCT, SULT1E1, SULT2B1, SUMO2, SUPV3L1, SURF6, SYN1, SYNCRIP, SYNE1, SYNPO2, SYPL1, SYT1, SYTL1,
TACC3, TADA3, TAF13, TAF2, TAF9, TAGLN, TANGO6, TARS1, TASOR2, TBC1D14, TBC1D23, TBCCD1, TBL3, TCEAL9, TCERG1, TCF19, TCF7L2, TCIM, TCOF1, TCP1, TDP1, TEF, TENM2, TFCP2L1, TFRC,
TGFB1I1, TGM1, TGM2, THBD, THBS1, THBS2, THOC2, THOP1, THRAP3, THY1, TICRR, TIMM10B, TIMM17A, TIMM21, TIMM23, TIMM44, TIMM50, TIMP1, TIMP3, TINF2, TK1, TKT, TM4SF1, TM4SF19, TMCC3,
TMED2, TMEM141, TMEM154, TMEM184A, TMEM237, TMEM33, TMEM39A, TMEM41B, TMEM63C, TMEM69, TMEM79, TMEM87A, TMPRSS4, TMSB4X, TMTC1, TMX2, TNFRSF10A, TNFRSF25, TNFSF18, TNFSF4, TNFSF9, TNNT1, TNPO2, TOM1L1, TOMM20,
TOMM40, TOP1, TOP2A, TOX4, TP53AIP1, TP63, TPD52L1, TPI1, TPM3, TPX2, TRA2B, TRABD, TRAP1, TRAPPC2L, TRAPPC6B, TREM2, TRERF1, TRIB3, TRIM16, TRIM46, TRIM7, TRIP13, TRIP6, TRMT5, TRMT6,
TRMU, TRPM6, TRPS1, TRPV3, TRUB1, TSC22D3, TSEN15, TSLIG3A, TSPAN1, TSPO, TSR1, TTC27, TTC39A, TTK, TTPAL, TTYH2, TUBA1B, TUBA1C, TUBB, TUBB4B, TUBB6, TUBE1, TVP23B, TWF1, TXLNG,
TXN2, TXNDC5, TXNDC9, TXNRD3, TYMS, TYW3, U2AF2, U2SURP, UAP1, UAP1L1, UBA2, UBE2G2, UBE2K, UBE2N, UBE2Q2, UBXN8, UCHL5, UCK2, UGDH, UGP2, UHRF1, ULBP1, UMPS, UPP1, UQCRC1,
UQCRC2, URB1, UROD, USH1G, USP15, USP24, USP32, UTP11, UTP15, UTP20, UTP4, UTP6, UXT, VAMP3, VARS1, VDAC1, VEGFA, VGLL1, VIM, VIPR1, VLDLR, VMA21, VPS35L, VPS37B, VSIG2,
VSNL1, VSTM2L, WARS1, WBP11, WDFY2, WDHD1, WDR12, WDR18, WDR3, WDR36, WDR4, WDR43, WDR46, WDR62, WDR74, WDR75, WDR77, WEE1, WNK1, XBP1, XDH, XPO4, XPO5, XPO6, XPOT,
XRCC2, XRCC5, YARS1, YBX1, YKT6, YME1L1, YWHAE, ZC3H15, ZCCHC17, ZFAND1, ZFP36L2, ZFP91, ZHX1, ZIM2, ZNF121, ZNF146, ZNF335, ZNF385A, ZNF460, ZNF503, ZNF558, ZNF587B, ZNF589, ZNF598, ZNF662,
ZNF692, ZNF77, ZNF770, ZNF860, ZNHIT1, ZNHIT6, ZPLD1, ZPR1, ZRANB3, ZWILCH, ZWINT

Study: GSE217552
